# GSE210476 9 V 0 RUTAECARPINE HUMAN

Organism: Homo sapiens
Source: Enrichr library RummaGEO DrugPerturbations 2025
Set type: genes differentially expressed after treatment with a drug or compound
Resource: https://rummageo.com/

Up-regulated or higher (106):
- ACE (angiotensin I converting enzyme)
- ACP5 (acid phosphatase 5, tartrate resistant)
- ADGRG5 (adhesion G protein-coupled receptor G5)
- ALDH3B1 (aldehyde dehydrogenase 3 family member B1)
- ANGPT4 (angiopoietin 4)
- ANGPTL6 (angiopoietin like 6)
- ANO2 (anoctamin 2)
- ANXA11 (annexin A11)
- ARHGEF3 (Rho guanine nucleotide exchange factor 3)
- ARMC9 (armadillo repeat containing 9)
- ATP1B2 (ATPase Na+/K+ transporting subunit beta 2)
- ATP6V1C2 (ATPase H+ transporting V1 subunit C2)
- ATP8B4 (ATPase phospholipid transporting 8B4 (putative))
- BAIAP2 (BAR/IMD domain containing adaptor protein 2)
- BLTP2 (bridge-like lipid transfer protein family member 2)
- BRI3BP (BRI3 binding protein)
- BTBD6 (BTB domain containing 6)
- BTNL8 (butyrophilin like 8)
- CALM2 (calmodulin 2)
- CAMK1 (calcium/calmodulin dependent protein kinase I)
- CD180 (CD180 molecule)
- CD1E (CD1e molecule)
- CD300A (CD300a molecule)
- CD300LB (CD300 molecule like family member b)
- CHKA (choline kinase alpha)
- CLEC3B (C-type lectin domain family 3 member B)
- CLN8 (CLN8 transmembrane ER and ERGIC protein)
- CROCC2 (ciliary rootlet coiled-coil, rootletin family member 2)
- CYGB (cytoglobin)
- CYSLTR1 (cysteinyl leukotriene receptor 1)
- DAGLA (diacylglycerol lipase alpha)
- DCXR (dicarbonyl and L-xylulose reductase)
- DENND6B (DENN domain containing 6B)
- DIP2A (DIP2 acetate--CoA ligase A)
- DNASE1L3 (deoxyribonuclease 1L3)
- DSN1 (DSN1 component of MIS12 kinetochore complex)
- EEPD1 (endonuclease/exonuclease/phosphatase family domain containing 1)
- FABP5 (fatty acid binding protein 5)
- GCLC (glutamate-cysteine ligase catalytic subunit)
- GLCCI1 (glucocorticoid induced 1)
- GNGT2 (G protein subunit gamma transducin 2)
- GPR68 (G protein-coupled receptor 68)
- GSR (glutathione-disulfide reductase)
- ICAM4 (intercellular adhesion molecule 4 (Landsteiner-Wiener blood group))
- IGSF5 (immunoglobulin superfamily member 5)
- ISYNA1 (inositol-3-phosphate synthase 1)
- ITGA11 (integrin subunit alpha 11)
- ITGAE (integrin subunit alpha E)
- KCNJ11 (potassium inwardly rectifying channel subfamily J member 11)
- KIF22 (kinesin family member 22)
- LRRC10 (leucine rich repeat containing 10)
- LRRC10B (leucine rich repeat containing 10B)
- MEGF10 (multiple EGF like domains 10)
- MICOS10-NBL1 (MICOS10-NBL1 readthrough)
- MKNK1 (MAPK interacting serine/threonine kinase 1)
- MLXIPL (MLX interacting protein like)
- MPC2 (mitochondrial pyruvate carrier 2)
- MPRIP (myosin phosphatase Rho interacting protein)
- MXD4 (MAX dimerization protein 4)
- MYO9B (myosin IXB)
- NCR3LG1 (natural killer cell cytotoxicity receptor 3 ligand 1)
- NINJ2 (ninjurin 2)
- NNT (nicotinamide nucleotide transhydrogenase)
- NPC2 (NPC intracellular cholesterol transporter 2)
- OR2A25 (olfactory receptor family 2 subfamily A member 25)
- OSTC (oligosaccharyltransferase complex non-catalytic subunit)
- PAQR4 (progestin and adipoQ receptor family member 4)
- PARL (presenilin associated rhomboid like)
- PARVG (parvin gamma)
- PLCG2 (phospholipase C gamma 2)
- PLEKHG4 (pleckstrin homology and RhoGEF domain containing G4)
- PLEKHG5 (pleckstrin homology and RhoGEF domain containing G5)
- PRCD (photoreceptor disc component)
- PRR5L (proline rich 5 like)
- PTPN6 (protein tyrosine phosphatase non-receptor type 6)
- PYCARD (PYD and CARD domain containing)
- RAPGEF6 (Rap guanine nucleotide exchange factor 6)
- RARG (retinoic acid receptor gamma)
- S100A4 (S100 calcium binding protein A4)
- SAMM50 (SAMM50 sorting and assembly machinery component)
- SCAMP2 (secretory carrier membrane protein 2)
- SCGB1D1 (secretoglobin family 1D member 1)
- SEC13 (SEC13 homolog, nuclear pore and COPII component)
- SIRT2 (sirtuin 2)
- SLC25A10 (solute carrier family 25 member 10)
- SLC25A29 (solute carrier family 25 member 29)
- SLC37A2 (solute carrier family 37 member 2)
- SLC38A3 (solute carrier family 38 member 3)
- SLC7A8 (solute carrier family 7 member 8)
- SNAI3 (snail family transcriptional repressor 3)
- SORL1 (sortilin related receptor 1)
- SSR3 (signal sequence receptor subunit 3)
- THEM6 (thioesterase superfamily member 6)
- TIMM21 (translocase of inner mitochondrial membrane 21)
- TKFC (triokinase and FMN cyclase)
- TMED3 (transmembrane p24 trafficking protein 3)
- TNNI2 (troponin I2, fast skeletal type)
- TREM2 (triggering receptor expressed on myeloid cells 2)
- TRERF1 (transcriptional regulating factor 1)
- TRHDE (thyrotropin releasing hormone degrading enzyme)
- TSGA10IP (testis specific 10 interacting protein)
- TTC7A (tetratricopeptide repeat domain 7A)
- ULK3 (unc-51 like kinase 3)
- VSTM2L (V-set and transmembrane domain containing 2 like)
- XYLT1 (xylosyltransferase 1)
- ZFP3 (ZFP3 zinc finger protein)

Down-regulated or lower (95):
SLC43A3, GPR65, SOD2, SMCR8, CSDE1, ITGAV, SLFN5, KPNB1, MZT1, EMC7, MINK1, CD44, ST3GAL1, HNRNPA1L2, NSUN7, EFL1, RTL3, CLIC4, SRGAP2B, COXFA4L3, KYNU, GK, TMEM41B, LMO4, ERN1,
KIF5B, ATOH8, BCL2L13, DNAJB5, ICAM1, SLC22A4, LY75-CD302, IL1B, MS4A7, LILRB1, RAB2B, TSPAN3, PNPLA1, SKIL, LAMB3, IFNAR1, RCN1, PLEKHM3, LILRB4, RIPK2, ALCAM, PDCD1LG2, NPTN, ANP32E, C13orf46,
KCNMB1, DENND5A, PNKD, ILRUN, RILPL2, PPP4R2, IL10RB, GNA14, SAV1, PTPN1, APOO, SLC39A8, B4GALT5, LIPH, TMOD3, FOXD4, GTPBP2, NDP, CD274, SDC4, MCTP1, STOM, PPP2CA, C1RL, CLEC4E,
SERPINA1, WARS1, SLC7A7, SLC8A1, ACSL1, CLIP1, ERO1A, CHMP5, B4GALT1, GATA2, PSMA1, ADCK2, ANKIB1, EIF1B, IL12B, CD48, GALP, DERL1, GPR84, CASP5

Study: GSE210476
